Set: CCDC51
Species: Homo sapiens
Database: Harmonizome dataset LINCS L1000 CMAP CRISPR Knockout Consensus Signatures
Description: coiled-coil domain containing 51.  (NCBI Entrez Gene Database, 79714)
Link: https://ncbi.nlm.nih.gov/gene/79714
Set type: gene perturbation
Association: gene-gene associations by differential expression of gene A following perturbation of gene B
Measurement: gene expression by L1000 assay

Increased expression (250):
CXCL9, CHI3L1, ADO, CHAC1, NTS, IDO1, CCL5, NCAPD3, CDCA4, IFITM1, ID4, SRGN, SLC37A4, TM7SF2, DCXR, BST2, LMNB2, PBX3, IFI6, PRDX2, BIRC5, ABCC4, KIF20A, AUTS2, DLGAP5,
PRKDC, RCAN1, CEBPA, COL1A2, PDGFRA, RTN3, GBP1, CCNF, FASN, GLO1, ECI2, CHKB, FGFR3, PLAT, GAS1, NID2, PAN2, TOP2A, MTHFD1, DEGS1, MMP12, CD8A, PPA2, LTBP1, CIT,
AURKB, HADHA, NQO2, TIMM22, FSTL1, PIMREG, NEFH, TMEM106C, GJA1, EIF2AK2, CD320, AKR7A2, IKZF1, GZMB, SLAMF7, RPS4Y1, CBS, STT3A, IL7R, CXCL11, SUCLG2, HSD17B4, SPRED2, ELOVL5, SLC35E2B,
LY6E, CCNB2, ZDHHC4, MYBL1, PSIP1, GSTT1, BACE2, CRIP2, CST7, HERC5, THYN1, LSM2, FLOT2, P3H2, FBLN1, JAG2, HMGB3, SRC, CSGALNACT1, LRRC15, IFI44L, DACH1, KIF4A, SMC1A, DDX60,
IFITM2, RSAD1, CD2, DNAAF5, EXTL2, LIG1, MLEC, TSPAN8, HSDL2, RNASEH2A, WARS1, NXN, SEMA4C, PLD3, RLIG1, TMSB15A, GZMA, WNT5A, NKG7, ACOT7, SIRT3, PRPF8, LGR4, TWIST1, CCNA2,
CDC42EP4, SPRY2, TROAP, CPSF1, ZBTB18, MPP1, FOXM1, TRMT5, ACSL5, IFIT1, CDK1, FBP1, TCFL5, SEMA3C, HNRNPA3, TECR, CKAP2, CDC42BPB, TARDBP, BNIP3, LBR, CHST12, TMEM164, LMNB1, NCKIPSD,
IRF4, GPC4, SNRNP40, RXRA, LAPTM4B, WLS, CHD1L, NSD2, KIF11, LTBP2, TMEM109, RNF43, FZD2, DAG1, PCYOX1L, CCDC92, CLC, AKT1, DEK, SLC7A1, PER3, AURKA, B3GNT1, ITGA4, ASF1B,
ENO2, LPCAT1, PSMB9, ACAD8, COLEC12, CASP2, WFS1, PCGF2, ITGA2B, IL2RG, TTC38, FAM3C, ESYT1, KDELR2, GPM6A, MDC1, LDOC1, NVL, CTSW, SALL2, STUB1, HNRNPL, SLC2A4RG, AP3M2, ELN,
CBR4, LCP1, POLR2L, COL3A1, SEPTIN10, ASPM, DDHD2, PRIM1, SMYD3, EHMT2, PIP4K2B, H2AX, LGALS3BP, SLC38A10, MATN2, MAP3K5, PAFAH1B3, NCAPG2, RPA1, ICMT, FAM111A, RAPSN, PLEK, SLC6A8, DDR2,
NEIL3, GSE1, BPHL, XRCC6, DPAGT1, BCHE, POLE2, CYFIP2, NCAPD2, NR2F1, KDM1A, HDAC6, VKORC1, ZMYM3, CNPY3, OGFOD3, BRD3, RSAD2, GMPR, NSMCE4A, ALDH4A1, DEAF1, IDE, INTS1, GCHFR

Decreased expression (248):
HSPA1A, AKR1B10, HSPB1, CXCL8, PROM1, S100P, KRT19, HMGCS1, KRT14, TM4SF1, SERPINB5, SERPINB2, GPRC5A, PERP, S100A8, GABRP, TACSTD2, MT1E, EIF5, CDKN1A, CRYAB, MT1X, SPRR3, NEAT1, GNAS,
CSTA, SMPDL3A, PEG10, DHRS2, HMOX1, KRT6A, KRT7, KRT15, SGCE, IL1RN, SAT1, FGFBP1, RNPS1, MIR22HG, S100A9, HSPA6, KRT5, MAGEA3, SLPI, FABP5, MT1F, SPRR1B, KRT13, CCL20, KRT6B,
MT2A, PPP1R15A, AKR1C2, MCL1, TEX10, FN1, PLK2, MT1H, S100A11, CCNG2, TIPARP, S100A14, EMP1, KLF6, PELI1, NUDT9, ATP6V1C1, FBXO11, PRNP, PTHLH, MMP7, CSTB, MAP1LC3B, ALDH1A1, SERPINA1,
S100A2, MAN1A1, MT1G, CXCL1, ETNK1, RGCC, EPCAM, MT1HL1, TRIM29, ISG20, KRT17, PSCA, DSG3, KLF4, FGF13, KMO, H2BC5, TFPI, ALDH3A1, C1S, TMEM100, YBX3, MAFB, ZBTB10, AKR1C1,
HSPB8, CD59, SLC2A6, CXCL2, C3, P4HA2, COPS7A, SPARCL1, CHST15, INPP4B, CLTB, CXCL5, IER5, ECM1, MAGEA12, SERPINA5, KLHL24, HTR2B, KYNU, TSC22D1, S100A7, RRAD, RTN4, PSMD4, TGFA,
GALNT14, RRAGC, ZNF706, CTTN, CD55, HSPA2, IFI27, RELB, ATF3, LYPD3, SCAF4, KPNA4, DKK1, ALB, CAMK2N1, CNTN1, RAB7A, RAB1A, TFPI2, ZMAT3, CHGB, CD93, CRABP2, HSPH1, ITCH,
BMP4, ZBED2, F3, IL6ST, PEG3, RRAGD, SASH1, AGPS, PMAIP1, FXYD3, LAMC2, FABP7, ARMCX3, H2AC8, CLDN7, RHCG, SPRR2B, ABHD3, ABLIM1, KRT23, CEACAM6, UGT2B28, SOBP, IL6, EDN3,
AKAP12, PHLDA1, CLCA4, RGS5, ABI1, IRF6, SPATS2L, TNFAIP3, ATP1B3, ATP6V1G1, RALA, BIK, CLDN10, ABAT, MCM2, SEPTIN9, GLIPR1, AQP3, SLC24A3, MT1M, RIOK3, ZNF165, IL32, AFTPH, LRRFIP2,
P2RX5, RSRC2, PSME4, NRCAM, COG7, GADD45B, ZNF91, FNDC3B, CCDC88A, GADD45A, MFAP5, IFNGR1, GOLT1B, INHBA, SLC2A5, MRPL18, AKR1C3, SERPINB1, RBMS1, ALDH1A3, BTG2, SERPINE1, LCN2, MGP, PRSS3,
ODAM, SH3GLB1, MTUS1, TANK, FABP4, SPRR1A, AHR, RABGGTB, CHI3L2, SLC6A14, RARRES1, IL1A, DTNA, RAB5A, IKBKE, PKP1, LYN, GLRX, CCN2, PLIN2, ARPP19, LMO2, CEBPB
